Set: JAM3
Species: Homo sapiens
Database: Enrichr library LINCS L1000 CRISPR KO Consensus Sigs
Set type: genes differentially expressed after knockdown, knockout, mutation or overexpression of the named gene
Resource: https://maayanlab.cloud/sigcom-lincs/#/Download

Up-regulated or higher (247):
ABCA2, ACADVL, ACTN4, ADIRF, AEBP1, AHNAK2, AKR7A2, AKR7A3, ALCAM, ALDH4A1, ALDOB, ALOX15B, AMOTL2, ANGPTL2, ANPEP, AOC1, ARG1, ARHGAP29, ASF1B, AURKB, AZU1, BBOX1, BCAM, BGN, BHLHE41,
BICC1, BLNK, BSPRY, BTK, BUB3, CA12, CA2, CALML5, CAVIN1, CCNB2, CCNF, CD320, CDC20, CDCA8, CDH11, CDR2L, CEACAM5, CEBPA, CLC, CLDN3, CLIP2, CLTB, COG7, COL10A1, COL11A1,
COL5A1, COL9A2, COMP, CPSF1, CRABP2, CRYBG1, CRYBG3, CTBP2, CTDSP1, CTSD, CTSG, CUEDC1, CXCL12, CXCL14, CXCL3, CYFIP2, DAAM1, DAB2, DACH1, DCN, DEGS1, DMTF1, DNM1, DNTT, DPEP1,
DSC1, DSE, DSG1, ECM1, EFNB2, EGLN3, EHD2, ELANE, EMILIN1, ENG, EPB41L4B, EPHB2, EPS8L1, ESR1, FAM171A1, FASN, FBP1, FDPS, FKBP10, FLG, FOXD1, FST, FSTL1, FXYD2, G3BP1,
GAA, GALNT10, GALNT6, GAREM1, GAS1, GAS6, GJA1, GMPR, GNAI1, GOLM1, GPSM2, GREM1, GTSE1, HBD, HDHD3, HEPH, HERC5, HMG20B, HMGCS2, HPGD, HTRA1, HYOU1, ID4, IDH2, IFI44L,
IFI6, IFIT1, IGFBP4, IGLL1, INTS1, IPO13, IRF7, IRX5, ITGB4, ITGBL1, JMJD6, KANK1, KAZN, KIF13B, KLK10, KLK11, KLK5, KLK6, KLK7, KLK8, KRT1, KRT2, LAMB2, LAMP1, LAMP5,
LCE2B, LCN2, LMNB2, LRRC15, LSS, MAP7, MELK, MINK1, MLPH, MMP1, MMP3, MT1E, MT1F, MT1G, MT1H, MT1HL1, MT1X, MX1, MYB, MYBL2, MZB1, NEBL, NFATC3, NFKB2, NID2,
NPIPB3, NPR3, NR2F1, NR2F6, NVL, OAS3, P3H4, PCDH9, PDCD4, PDGFRA, PDGFRB, PDLIM2, PDXDC1, PDZD8, PFKFB3, PFKL, PLAGL1, PLXNB2, PMP22, PMVK, PPP1R13L, PPP1R3C, PRG2, PRKD2, PRPF4,
PRRC2A, PTX3, PUF60, PXMP2, RAB8A, RHOD, RNASE2, RNF167, RPS6KA2, RRAGD, S100P, SAFB2, SCGB1D2, SCGB2A2, SCUBE2, SDC1, SEMA5A, SLC12A2, SLC39A8, SLC4A2, SLCO4A1, SMAD3, SMYD3, SNCA, SORBS3,
SOX9, SSBP2, SULT1C2, TARP, TECR, TGFB1, TLE1, TMEM45A, TMEM63A, TNS3, TPSAB1, TPSB2, TRIM28, TTC38, TTC39A, TUBG1, TWIST1, TXLNA, TYRP1, UBA1, VCAM1, ZDHHC6

Down-regulated or lower (244):
SOX11 CD40 HLF PRKCB ITGAE PAK1 GPNMB DAZAP2 YWHAH RNF14 MDM2 ATP6V1C1 C3 SLC12A5 TCIM MARCKS CXCL9 AP1S2 ACTG2 BAG2 AKAP7 HLA-DOB NELL2 IL6ST ARG2
UBE2B SQSTM1 SERPINA3 PSMA1 COMMD10 NRN1 TMEM135 YAF2 CD55 ARHGEF3 CXCL8 EIF5 MTX2 HIPK3 TACSTD2 EXOC5 VSNL1 GABRA1 MAGEA12 CPB1 CAP2 TFPI CHEK2 TMEM70 MGP
DES GNA13 SFTPD CES1 PGD SNX10 CACNA2D2 RPS4Y1 MREG ATF3 DNM1L EPCAM CD86 LGALS2 FGG LPXN PKIA TMEM100 LAMP3 MAOA TF CAPRIN1 RPRD1A LMO3 MAFB
ARL6IP5 FOSB GABARAPL1 FOXG1 SLC35G2 MAP3K7CL ADAM10 ATAD2 CCL19 ERGIC2 SINHCAF ARPP19 MED21 GNAQ CDH1 TIGAR CD27 NPTN MPZL2 SNAP25 ERBB3 CD2 ACKR1 IL1RN SGK1
HLA-DRA SERPINF1 GZMA BACH1 NCKAP1L PSMA3 ADAMTS1 S100A10 CD52 SLC38A2 MRPS30 CXCL10 SPARCL1 SYNGR3 PRAME ASNS SPTSSA STAT6 SDCBP AGFG1 SV2B ANXA1 MOB4 HLA-DQA1 IGF2BP3
YPEL5 KRT19 RAB1A TFPI2 CXADR CTSZ EML4 C1S KRT13 SCGB1A1 GDE1 ASAP1 DHRS2 NFE2L2 CHGB GTPBP8 ZNF195 LPAR6 NPTXR SCYL2 RNF7 VLDLR RARRES1 TSPAN6 SLC2A3
GPC3 WFDC2 IKBKE HP ATG5 SPRR3 MET TTN SDC2 FGF13 CD93 CCK CXCL13 GABRP SYBU NLGN4X RNF41 PENK PRNP MMP12 GPR171 DERL1 RGCC IFNGR1 TMEM230
MAGEA6 FN1 IPO5 IDO1 GABRA5 PTGS2 WIF1 EPS8 RESF1 MAGEA3 ACTN2 PLCB1 CAV1 SCAMP1 SAT1 HSPB8 ZNF654 SLC7A11 PCSK1 SELENOT LY96 TANK CTNNA2 GOLT1B SSX1
NUDT9 STC1 ZNF532 ITM2A TSPAN13 RAD23B CTSB CD8A DYNC1I1 CD59 TRIM22 GLUL BCAP29 B4GALT6 TNNC1 FYB1 TAF9B GLRX RSL24D1 STXBP6 MYBPC1 SLC25A6 YWHAZ SUMO1 MYOT
RPS6KA3 OLFM1 NPY1R DEPTOR ALDH1A1 CD163 PLAAT4 ASPH TGM2 NR4A2 COL15A1 RCHY1 PTGIS TUBA1A C4BPA CCR7 HACD3 BEX1 MICAL2
